Organism: Homo sapiens
Source: Harmonizome dataset CMAP Signatures of Differentially Expressed Genes for Small Molecules
Set type: small molecule perturbation
Association: gene-small molecule associations by differential expression of gene following small molecule perturbation
Measurement: gene expression by microarray

Increased expression (99):
- KCNK12 (potassium two pore domain channel subfamily K member 12)
- PCNX1 (pecanex 1)
- BTN3A1 (butyrophilin subfamily 3 member A1)
- CILP (cartilage intermediate layer protein)
- PTH1R (parathyroid hormone 1 receptor)
- BMP1 (bone morphogenetic protein 1)
- ADGRL1 (adhesion G protein-coupled receptor L1)
- SLC16A4 (solute carrier family 16 member 4)
- DNAJC16 (DnaJ heat shock protein family (Hsp40) member C16)
- SPTBN1 (spectrin beta, non-erythrocytic 1)
- RAD23B (RAD23 nucleotide excision repair protein B)
- SLC30A3 (solute carrier family 30 member 3)
- SPTBN5 (spectrin beta, non-erythrocytic 5)
- KCNJ15 (potassium inwardly rectifying channel subfamily J member 15)
- FAM149B1 (family with sequence similarity 149 member B1)
- PPP3R1 (protein phosphatase 3 regulatory subunit B, alpha)
- MMP15 (matrix metallopeptidase 15)
- TM4SF5 (transmembrane 4 L six family member 5)
- CRTC1 (CREB regulated transcription coactivator 1)
- CYP17A1 (cytochrome P450 family 17 subfamily A member 1)
- DDX17 (DEAD-box helicase 17)
- GTF2A1 (general transcription factor IIA subunit 1)
- CES1 (carboxylesterase 1)
- FNTB (farnesyltransferase, CAAX box, subunit beta)
- PDHA2 (pyruvate dehydrogenase E1 subunit alpha 2)
- CCDC93 (CCC complex scaffolding subunit CCDC93)
- METTL16 (methyltransferase 16, RNA N6-adenosine)
- MTM1 (myotubularin 1)
- MEF2C (myocyte enhancer factor 2C)
- MBNL2 (muscleblind like splicing regulator 2)
- MZF1 (myeloid zinc finger 1)
- FSTL1 (follistatin like 1)
- ABLIM3 (actin binding LIM protein family member 3)
- DEPP1 (DEPP autophagy regulator 1)
- BAZ1B (bromodomain adjacent to zinc finger domain 1B)
- NPPA (natriuretic peptide A)
- STK11 (serine/threonine kinase 11)
- SSPN (sarcospan)
- MARK4 (microtubule affinity regulating kinase 4)
- PCDHGB5 (protocadherin gamma subfamily B, 5)
- THOC5 (THO complex subunit 5)
- CLCA1 (chloride channel accessory 1)
- PMS2P3 (PMS1 homolog 2, mismatch repair system component pseudogene 3)
- IL23A (interleukin 23 subunit alpha)
- CNTN1 (contactin 1)
- ARVCF (ARVCF delta catenin family member)
- NECAP2 (NECAP endocytosis associated 2)
- RAI2 (retinoic acid induced 2)
- WFDC2 (WAP four-disulfide core domain 2)
- EDN2 (endothelin 2)
- COPZ2 (coat protein complex I subunit zeta 2)
- VDR (vitamin D receptor)
- AGT (angiotensinogen)
- RCN3 (reticulocalbin 3)
- VCAN (versican)
- ADARB1 (adenosine deaminase RNA specific B1)
- PLAUR (plasminogen activator, urokinase receptor)
- HIRA (histone cell cycle regulator)
- FBXW7 (F-box and WD repeat domain containing 7)
- ZMIZ2 (zinc finger MIZ-type containing 2)
- H2AC16 (H2A clustered histone 16)
- SEC24D (SEC24 homolog D, COPII component)
- ZKSCAN8 (zinc finger with KRAB and SCAN domains 8)
- CLCF1 (cardiotrophin like cytokine factor 1)
- PIP5K1A (phosphatidylinositol-4-phosphate 5-kinase type 1 alpha)
- HCN4 (hyperpolarization activated cyclic nucleotide gated potassium channel 4)
- TMEM242 (transmembrane protein 242)
- LOC257152
- CCNT2 (cyclin T2)
- PATZ1 (POZ/BTB and AT hook containing zinc finger 1)
- EPYC (epiphycan)
- ATF5 (activating transcription factor 5)
- RASSF8 (Ras association domain family member 8)
- MIP (major intrinsic protein of lens fiber)
- KIF5A (kinesin family member 5A)
- CLTC (clathrin heavy chain)
- STEAP4 (STEAP4 metalloreductase)
- CYP26B1 (cytochrome P450 family 26 subfamily B member 1)
- PLD2 (phospholipase D2)
- TFF2 (trefoil factor 2)
- CEBPD (CCAAT enhancer binding protein delta)
- TMEM209 (transmembrane protein 209)
- GARNL3 (GTPase activating Rap/RanGAP domain like 3)
- SLC2A5 (solute carrier family 2 member 5)
- KCTD12 (potassium channel tetramerization domain containing 12)
- LRRC15 (leucine rich repeat containing 15)
- OSMR (oncostatin M receptor)
- CORO2B (coronin 2B)
- JAG1 (jagged canonical Notch ligand 1)
- SIRT5 (sirtuin 5)
- IGHA1 (immunoglobulin heavy constant alpha 1)
- DDR1-DT (DDR1 divergent transcript)
- SRRT (serrate, RNA effector molecule)
- SENP5 (SUMO specific peptidase 5)
- MAU2 (MAU2 sister chromatid cohesion factor)
- EPHA5 (EPH receptor A5)
- BTD (biotinidase)
- OPA3 (outer mitochondrial membrane lipid metabolism regulator OPA3)
- FECH (ferrochelatase)

Decreased expression (100):
- STX4 (syntaxin 4)
- C5 (complement C5)
- TRAIP (TRAF interacting protein)
- NDUFV1 (NADH:ubiquinone oxidoreductase core subunit V1)
- UGGT2 (UDP-glucose glycoprotein glucosyltransferase 2)
- KRT24 (keratin 24)
- ZNF747 (zinc finger protein 747)
- LOC100286895 (cell division cycle 27 homolog pseudogene)
- C1QTNF3 (C1q and TNF related 3)
- TUBG1 (tubulin gamma 1)
- TMEM62 (transmembrane protein 62)
- CLEC4E (C-type lectin domain family 4 member E)
- PIGL (phosphatidylinositol glycan anchor biosynthesis class L)
- LZTS3 (leucine zipper tumor suppressor family member 3)
- POM121 (POM121 transmembrane nucleoporin)
- PLSCR4 (phospholipid scramblase 4)
- CTNNBL1 (catenin beta like 1)
- CWF19L1 (CWF19 like cell cycle control factor 1)
- DBNDD1 (dysbindin domain containing 1)
- REEP4 (receptor accessory protein 4)
- B3GNT4 (UDP-GlcNAc:betaGal beta-1,3-N-acetylglucosaminyltransferase 4)
- CTC1 (CST telomere replication complex component 1)
- BBC3 (BCL2 binding component 3)
- CLPB (ClpB family mitochondrial disaggregase)
- GUCY1B2 (guanylate cyclase 1 soluble subunit beta 2 (pseudogene))
- TSPYL2 (TSPY like 2)
- ARSB (arylsulfatase B)
- DESI1 (desumoylating isopeptidase 1)
- LOC729164
- USB1 (U6 snRNA biogenesis phosphodiesterase 1)
- REM1 (RRAD and GEM like GTPase 1)
- DNAL4 (dynein axonemal light chain 4)
- PLEKHO1 (pleckstrin homology domain containing O1)
- CXADR (CXADR cell adhesion molecule)
- URM1 (ubiquitin related modifier 1)
- HERC5 (HECT and RLD domain containing E3 ubiquitin protein ligase 5)
- STARD13 (StAR related lipid transfer domain containing 13)
- MEIS1 (Meis homeobox 1)
- KRT31 (keratin 31)
- BCL9 (BCL9 transcription coactivator)
- SPTLC3 (serine palmitoyltransferase long chain base subunit 3)
- PODXL2 (podocalyxin like 2)
- MC1R (melanocortin 1 receptor)
- POLL (DNA polymerase lambda)
- NPTX1 (neuronal pentraxin 1)
- B4GALNT1 (beta-1,4-N-acetyl-galactosaminyltransferase 1)
- DSCAM (DS cell adhesion molecule)
- GABRB2 (gamma-aminobutyric acid type A receptor subunit beta2)
- CCDC9 (coiled-coil domain containing 9)
- NPM3 (nucleophosmin/nucleoplasmin 3)
- ALKBH4 (alkB homolog 4, lysine demethylase)
- AP4M1 (adaptor related protein complex 4 subunit mu 1)
- KCNN4 (potassium calcium-activated channel subfamily N member 4)
- ADAM15 (ADAM metallopeptidase domain 15)
- PC (pyruvate carboxylase)
- FAM110B (family with sequence similarity 110 member B)
- AMPD2 (adenosine monophosphate deaminase 2)
- NME4 (NME/NM23 nucleoside diphosphate kinase 4)
- MYO1F (myosin IF)
- SETD1A (SET domain containing 1A, histone lysine methyltransferase)
- TAP1 (transporter 1, ATP binding cassette subfamily B member)
- THBS3 (thrombospondin 3)
- RASSF1 (Ras association domain family member 1)
- VGF (VGF nerve growth factor inducible)
- CLASRP (CLK4 associating serine/arginine rich protein)
- MRM1 (mitochondrial rRNA methyltransferase 1)
- MED9 (mediator complex subunit 9)
- STAG3 (STAG3 cohesin complex component)
- ZNF136 (zinc finger protein 136)
- TGFB1I1 (transforming growth factor beta 1 induced transcript 1)
- PLEKHO2 (pleckstrin homology domain containing O2)
- CCDC85C (coiled-coil domain containing 85C)
- LRP2 (LDL receptor related protein 2)
- LZTR1 (leucine zipper like post translational regulator 1)
- TBX19 (T-box transcription factor 19)
- PIM2 (Pim-2 proto-oncogene, serine/threonine kinase)
- ERN2 (endoplasmic reticulum to nucleus signaling 2)
- ITGA3 (integrin subunit alpha 3)
- OGFRL1 (opioid growth factor receptor like 1)
- SEMA4D (semaphorin 4D)
- NKAIN1 (sodium/potassium transporting ATPase interacting 1)
- CYP27B1 (cytochrome P450 family 27 subfamily B member 1)
- ZNF639 (zinc finger protein 639)
- RNF122 (ring finger protein 122)
- RBM42 (RNA binding motif protein 42)
- ADTRP (androgen dependent TFPI regulating protein)
- PLEKHA6 (pleckstrin homology domain containing A6)
- GPX2 (glutathione peroxidase 2)
- RGS2 (regulator of G protein signaling 2)
- IL2 (interleukin 2)
- SULT1E1 (sulfotransferase family 1E member 1)
- PARP16 (poly(ADP-ribose) polymerase family member 16)
- SH2D4A (SH2 domain containing 4A)
- ZNF442 (zinc finger protein 442)
- SARS2 (seryl-tRNA synthetase 2, mitochondrial)
- LRIG1 (leucine rich repeats and immunoglobulin like domains 1)
- TMEM183A (transmembrane protein 183A)
- LY6D (lymphocyte antigen 6 family member D)
- IFNGR2 (interferon gamma receptor 2)
- ZNF34 (zinc finger protein 34)

Set: hydrastinine-5494
